# SEC14L1

Organism: Homo sapiens
Source: CM4AI KOLF21J CRISPRi Gene Perturbation Atlas, Harmonizome

Up-regulated genes (244):
PLET1, GGACT, BEND5, ECT2L, XKR9, USH1G, YES1, RPAIN, CABP4, GP5, FAM9B, ANKRD33, SLIT3, FABP12, INSRR, AKR1C2, RMP24, TLR9, TRIM64B, MYBPHL, ENKD1, TBC1D21, PARP3, SP140, OR2D2,
KCNH1, EGFLAM, OTP, NOX3, FMO3, BTK, SLC47A2, CBR3, GMFB, TPRX1, F2, MTAP, CHRNB3, TP53AIP1, RBP4, HLF, TRMT2B, DRICH1, CCL25, STEAP4, CCDC198, TMC3, SQOR, C3orf80, HGD,
NGB, DDB1, ARL5C, AKAP10, MARCHF3, NNMT, CLCNKB, SLC22A4, NPFFR1, SPOCK2, OR2AG1, SLC6A17, ADCY4, B2M, PADI4, SPTBN5, MEIG1, GABRR3, ZNF222, CEACAM20, PRR15L, TMC7, CFAP126, LDLRAD2, IGF2BP2,
SMARCD2, LBP, BTG4, ZNF560, PDP2, NT5C1B, PLPP4, CDHR1, NPAP1, FKBPL, REM2, IRX4, RGPD6, KDM1A, SMTNL2, BPIFC, SCGB1A1, RABL2B, ESR1, ISOC1, UBE2NL, SLC5A9, HMGCLL1, SSTR5, FNDC4,
GPR22, CD52, PPP1R13L, GJD3, TMEM200C, HES3, FOSB, GPR62, C19orf67, POMC, PTRH2, IL11RA, TCF23, ABCA2, ATP6AP2, PRDM7, VWA3A, TRPC5OS, CYP2A6, EDAR, DZIP3, LOXHD1, KLF2, TSSK4, MEPE,
ADAMTS6, GDA, PLA2G4E, APEX1, ANPEP, DUXB, LRRN4, NUDT18, SETD6, AQP1, MCU, RASAL2, EXOC1L, PRICKLE4, ANKRD40, DDX53, FCER1G, CSF1R, TMEM229A, SLC50A1, CYLD, KLRB1, ODAPH, MAPKAPK3, NWD1,
DEFB116, GPR149, PDILT, KCNS1, LSM10, GTSF1, AMH, VCX3B, PEAK1, CARD9, CLCF1, WEE1, DAD1, XPNPEP1, C7, TSKS, PYCR2, NRGN, RTL4, SP100, ARHGEF2, PRELID2, CLRN3, SV2C, SEZ6L,
DGKG, SHISA7, NIPA2, AKAP14, MYF5, SPAAR, GAL3ST1, KCNU1, MMP10, LYPD8, WDR44, TMPRSS4, LRRC39, TBL2, FXYD2, CFHR4, CRIP2, TADA1, RAPH1, SECISBP2, S100A3, BTBD19, TNR, AVP, VAMP1,
TCF20, CXCL14, GNAT2, MORN5, ZNF547, KLHL33, TRIM7, SPINK13, DPPA3, SFXN3, GPR85, SAPCD1, FRA10AC1, R3HDM4, GADL1, FAIM2, SLC6A2, N4BP3, P2RX3, LSM12, VSTM2B, ABHD1, TMEM63B, PPP1R3E, ZNF717,
RBM25, GRID2, CD55, HARBI1, VPS4A, TBC1D31, KCNE2, C15orf62, KRT3, COL6A3, CMPK2, GJB1, CAPRIN1, NAA20, PHOX2A, APOBEC3G, C3orf38, LRRC38, TMEM212
